Organism: Homo sapiens
Source: Enrichr library LINCS L1000 Chem Pert
Set type: genes differentially expressed after treatment with a drug or compound
Resource: https://clue.io/

Up-regulated or higher (80):
GRAMD2B, SH3BGRL, CAPG, ORAI3, MAGED1, SLC26A2, NDRG1, PDZK1IP1, QPRT, ERBB3, REG1A, BEX4, FCGBP, TPP1, RETREG1, MAF, SPATA20, WDTC1, PBLD, H1-2, WIPI1, MINDY1, SULT1C2, CDKN1C, ADD3,
UCP2, GPATCH8, BNIP3L, BEX1, AOC1, LGALS3, RGS1, RPS27L, PER3, AGR2, COLEC12, CCND2, DAPK1, TNFSF10, GOLPH3L, RAB9A, NHERF1, CEACAM5, ENPP4, POLG2, CITED2, PIK3R1, ATP9A, NUPR1, ARMCX1,
VPS13B, SLC4A4, INAVA, FOXO4, BASP1, PIK3IP1, CP, CDKN2C, ZNF91, MAOA, QPCT, LCN2, H2BC5, PLAC8, PRUNE2, TUBA1A, MVP, VIM, IGKV1-5, HSD17B11, TXNIP, PXDN, GLRX, ACKR3, ITM2A,
CCDC92, CCNG2, SOX4, YPEL5, EFNA1

Down-regulated or lower (97):
EBNA1BP2, XIST, DPH2, GRWD1, POLE3, SOX11, DKC1, FASN, CCDC86, C7, POLE2, CSE1L, USP13, NFIB, FABP5, IGHM, HSPD1, SNRPB, PAICS, ALDH1A3, SEH1L, RFC3, CDC20, PHLDA1, DUSP6,
MCM4, DTL, PTS, SLC7A5, TFAP2B, BOP1, PUM3, SPRY2, SRM, INPP1, MAD2L1, MELK, PNO1, PUS7, NOP16, CDC25A, NOC3L, DDX10, ABCE1, SLC5A6, ITGB5, CCNA2, MRTO4, TCL1A, DUSP5,
LPAR1, CAV1, AREG, FOSL1, MYBPC1, CHEK1, UBE3C, AGPAT5, PHLDA2, SNX7, FEN1, NME1, TAF1D, CD320, RRP15, IER3, KCTD12, CTPS1, HNRNPAB, EFEMP1, P2RX5, NOLC1, DDX21, EREG, ACSL1,
EIF1AX, TRIP13, POLR1E, ODC1, TWNK, ASNS, HPRT1, MCM6, GINS2, MCM10, UBE2S, CDC6, PAX5, ELOVL6, NELL2, CKS2, DKK1, PBK, UCHL1, TRAP1, MYC, EGR1

Gene set: LJP007 HT29 24H-AZ-628-1.11
